Organism: Homo sapiens
Source: Enrichr library RummaGEO DrugPerturbations 2025
Set type: genes differentially expressed after treatment with a drug or compound
Resource: https://rummageo.com/

Up-regulated or higher (22):
ADGRB1, AFAP1L2, AHNAK2, AXL, CPNE5, DEFB135, DNASE2B, FXYD3, ITGA10, ITGB4, ITPR3, KIAA1755, KLK6, KNDC1, LIF, MDGA1, MRGPRX4, MYO9B, PTPRZ1, RXRG, TESC, TRAF1

Gene set: GSE193157 3 V 1 CHLOROQUINE HUMAN
Study: GSE193157
